Organism: Homo sapiens
Source: Harmonizome dataset Carcinogenome Chemical Perturbation Carcinogenicity Signatures
Set type: small molecule perturbation
Association: gene-small molecule perturbation associations by differential expression of gene following small molecule perturbation
Measurement: gene expression by L1000 assay

Increased expression (62):
AMDHD2 RRS1 NMU CCL2 NOTCH1 ADRB2 HERC6 C2CD2 CSK ST3GAL5 PNKP GSTZ1 PPARG STIMATE ABHD6 FZD7 NUDT9 LOC122526780 SSBP2 SLC75A1 TRAK2 SLC27A3 ETS1 GARRE1 WDTC1
SHB PLA2G4A BIRC2 IFT54 TESK1 MMP2 JCAD TENT4A AURKB DFFA CRELD2 STEAP1B SIL1 FAM117A MZB1 CEP112 DNAJC17 HMG20A SPAG8 HERC5 WLS DDX60 ZNF155 IRF7 COL11A1
JCHAIN BAK1 PLAAT2 HLA-DRA TUT1 NSUN5 ARNT2 NHERF2 GPALPP1 NGFR CLEC10A DGCR6L

Decreased expression (41):
- C2CD5 (C2 calcium dependent domain containing 5)
- PCNA (proliferating cell nuclear antigen)
- ADI1 (acireductone dioxygenase 1)
- NT5DC2 (5'-nucleotidase domain containing 2)
- MAP7 (microtubule associated protein 7)
- PGM1 (phosphoglucomutase 1)
- GNAS (GNAS complex locus)
- RNF167 (ring finger protein 167)
- ITGB1BP1 (integrin subunit beta 1 binding protein 1)
- DHRS7 (dehydrogenase/reductase 7)
- NRIP1 (nuclear receptor interacting protein 1)
- LYPLA1 (lysophospholipase 1)
- CCNB2 (cyclin B2)
- YTHDF1 (YTH N6-methyladenosine RNA binding protein F1)
- TRAP1 (TNF receptor associated protein 1)
- FOS (Fos proto-oncogene, AP-1 transcription factor subunit)
- GNA11 (G protein subunit alpha 11)
- AZGP1 (alpha-2-glycoprotein 1, zinc-binding)
- AQP5 (aquaporin 5)
- CDC42 (cell division cycle 42)
- IST1 (IST1 factor associated with ESCRT-III)
- SUSD6 (sushi domain containing 6)
- SERPINA3 (serpin family A member 3)
- PPM1D (protein phosphatase, Mg2+/Mn2+ dependent 1D)
- MSH6 (mutS homolog 6)
- DLK1 (delta like non-canonical Notch ligand 1)
- KRT10 (keratin 10)
- MAGT1 (magnesium transporter 1)
- UBB (ubiquitin B)
- PLAGL2 (PLAG1 like zinc finger 2)
- ZBTB38 (zinc finger and BTB domain containing 38)
- ZCCHC8 (zinc finger CCHC-type containing 8)
- CSF2 (colony stimulating factor 2)
- DECR1 (2,4-dienoyl-CoA reductase 1)
- PRDX1 (peroxiredoxin 1)
- FBXL12 (F-box and leucine rich repeat protein 12)
- NFKB1 (nuclear factor kappa B subunit 1)
- SPATA2 (spermatogenesis associated 2)
- WDR37 (WD repeat domain 37)
- ZNF443 (zinc finger protein 443)
- CNOT7 (CCR4-NOT transcription complex subunit 7)

Gene set: CRCGN011_HEPG2_24H:J07
2,4,5-trimethylaniline 21.52 um perturbation at 24 h in HEPG2 (Carcinogenome)
